Trelagliptin
Homo sapiens, Enrichr library LINCS L1000 Chem Pert Consensus Sigs

Set type: genes differentially expressed after treatment with a drug or compound
Resource: https://maayanlab.cloud/sigcom-lincs/#/Download

Up-regulated or higher (245):
ABCG2 ABHD6 ACAT2 ACSL1 ADA ADAT1 ADD3 ADGRG1 ADGRG2 ADH1B ADH1C ADH5 AHR ALDH3A1 ALDH9A1 ALOX5AP AMD1 ANO1 ANXA10 AOX1 APOLD1 ARHGDIB ARID1A ASH2L ASPA
ATF3 ATG3 ATG5 BBOX1 BPHL C3 CA12 CALR CAPNS1 CAPRIN1 CCN5 CCNB1 CCNC CD164 CD58 CD93 CDKN1B CDKN2C CEP55 CFDP1 CHEK2 CILP CITED2 CLCA4 CLEC11A
CLEC5A COMMD10 COXFA4L2 CRABP1 CRABP2 CRYAB CSTA CXCL12 CXCL14 CXCR4 CYB5A CYBA CYP1A1 CYP26B1 DAPK1 DAZAP2 DCK DCPH1 DDX21 DNAJA3 DNAJB4 EGFR EIF1AY EIF4B EIF4G1
ERLIN2 FABP4 FASTKD5 FBLN1 FKBP1A FXYD3 FXYD5 FZD1 GABARAPL1 GABPB1 GAS1 GLDC GNAI1 GPER1 GPX3 GSTA4 GUCY1B1 HCLS1 HILPDA HMGB2 HMGB3 HOXA5 HOXB7 HOXC10 HOXC6
HSD17B2 HSPB8 IER2 IFI16 IFI27 IFNGR1 IGF1R IGF2BP3 IGFBP4 IKBKE IL2RG ILF2 IPO13 ITGAE ITM2A KCNJ15 KDM5D KIF20A KLK6 KMO KRT13 KRT19 KRT6A KYNU LAPTM5
LDB2 LIPA LMNB1 LPAR1 LPXN LSM1 LSP1 LY6D LYN MAOA MARCKSL1 MFAP2 MFAP4 MMP1 MNAT1 MOCS2 MRPS10 MRPS28 MSL2 NAT1 NECAP1 NHERF1 NLGN4X NPY NPY1R
NR2F2 NREP NRN1 NRP1 NTRK2 NUDT11 NUSAP1 OPHN1 OXA1L P4HA1 PAPSS2 PCNA PCSK5 PDGFRL PDZK1 PELI1 PEX2 PHLDA1 PLAC8 PLEKHA1 PLIN2 PLP2 PLPBP PLVAP PPDPF
PPP2R3C PRKDC PROM1 PRRG1 PSMA3 PTGER4 PTH2R PTHLH PXDN RAPGEF5 RARRES1 RBBP4 RIOK3 RMND1 RNASE2 RNF115 RPA2 RPS26 RPS4Y1 S100A8 S100A9 SAP30 SELENOT SERPINB2 SFRP1
SHROOM2 SLC15A2 SLC1A1 SLC27A2 SLC35A5 SLC39A8 SNAP25 SPRR1B SRGN SRPX2 SSBP2 ST3GAL6 STEAP1B STK17A SYT1 TBL1XR1 TBPL1 TCN1 TFPI THBS1 TIMM17B TMBIM6 TMED2 TMEM100 TMEM176B
TMEM230 TMEM38B TMSB15A TMT1A TNFAIP6 TPM4 TRAM1 TSPAN6 UBE2A UBE2D3 UBE2E1 UCHL1 VAT1 VPS28 WASF1 WFDC2 XPO7 YWHAE ZMAT3 ZNF281

Down-regulated or lower (241):
EPS8L2, PCDH9, RSRP1, AGR2, CHAC1, E2F2, SIK1, HSD17B12, BEX3, TPM1, MGAT4B, JCHAIN, CHMP6, TRIB3, ITGB4, IFT25, FTH1, ROBO1, LDOC1, ZFC3H1, GRB7, DDX42, DMTF1, TUBA4A, NEFH,
RTL8C, TSEN34, GOLGA8A, KLK5, SOWAHC, CLIC3, ASNS, ANO10, PACSIN2, CLDN3, TCFL5, GAS6, MOGS, EPCAM, KCTD14, DNAJB2, MAPKAPK3, HLA-DQA1, MBNL2, PDXK, MXRA7, LITAF, RORA, NFATC1, FNDC3B,
PILRB, ALCAM, PWP2, CCDC85B, TES, RNF43, POU2AF1, P4HTM, MAEA, INHBB, ORM1, MAST2, FKBP2, PPM1H, PSMD3, CCL8, GBP1, TRIP6, LAPTM4B, NKX3-1, MRPL12, RTN2, FILIP1L, CLASRP, CLGN,
HSPB1, IDO1, REXO2, IL1R1, TPM2, ZNF91, TARBP1, BMP4, ZNF512B, GNAS, FOXF2, CLUH, TAX1BP3, CNN1, LUC7L3, PRKCA, CEBPD, DKK3, PCP4, SPATA20, KHDC4, EIF5B, ITPR3, SERPING1, IGF2R,
BCAT1, PON2, SPARC, MALT1, WIF1, USP47, CDK5RAP3, SAMD4A, COL18A1, TIMM13, ROCK2, PLBD1, CPA3, RBP4, GAB2, CXADR, GNA11, DDAH1, CCP110, NCAM1, SERPINE2, FGFR3, ACTN1, PGAP3, HNRNPA3,
CHST2, GALNT3, CXCL13, ELK3, NDUFB2, PRAME, TSPYL4, ACTC1, GMPR, SLC7A5, RALGDS, GRIA2, STARD3, SYNGR3, CGA, LGR5, PAX5, CANT1, PLXND1, TMC5, CHGB, LSS, RIPOR2, CITED1, DLG5,
INA, PCK2, PPL, SLC25A13, EFNB2, TRAP1, STK25, NSMF, SGSM2, SNRNP70, DNASE2, SLC39A4, S100A10, AMDHD2, GTF2IRD1, HEPH, COL9A3, PRKX, MCUR1, TRIM24, ENGASE, TM7SF2, CXCL1, RRBP1, TUBB6,
STK26, LEF1, CD2AP, CHFR, RASA4, MBOAT7, TRAF5, ZEB1, CSGALNACT1, ACSS3, OBSL1, FKBP11, MDK, AP3D1, GRWD1, MNT, TMEM243, SPP1, ARNT2, CUEDC1, SLC27A3, SNX7, KANK1, OSBPL10, PLEKHM1,
PPP2CB, VAV3, METTL5, WHRN, SLC35A3, NSUN5, MAP4K4, SOD2, KLHL21, PLXNA1, LTB, PNN, COL9A2, A2M, ZNF395, CPE, CKB, DACH1, PRSS21, BAMBI, PDPK1, SH3GLB2, TNS3, SLC7A1, ABCC3,
ERBB2, FN3KRP, CX3CL1, TCEAL9, PDZD2, TBL1X, DLK1, KIF5C, TOX3, QPCT, LUC7L, NGLY1, ID1, COQ8A, MIOS, NPDC1
